Set: influenza A_mouse_spleen, 6 days post-infection_GSE57454_microbe:323
Species: Mus musculus
Database: Enrichr library Microbe Perturbations from GEO
Study: GSE57454
Set type: genes differentially expressed after infection
Resource: http://www.ncbi.nlm.nih.gov/geo/

Up-regulated or higher (339):
Gm2026, Zfas1, Atp5mj, Selenoh, Pclaf, Speer1m, AI607873, Aif1, Akr1a1, Alas2, Alox5ap, Anp32e, Anxa2, Arap2, Atp5mc2, Atp5me, Atp5mg, AW112010, B230325K18Rik, Bcap29, Birc5, Bnip3l, Bpgm, Bub1, Bub1b,
Sp140l2, C1qb, C1qc, C5ar1, Cadm1, Calm3, Camp, Casp4, Ccna2, Ccnb1, Ccnb2, Cd5l, Cd63, Cd69, Cd83, Cd86, Cdca3, Cdk1, Cdkn2d, Cdkn3, Cdr2, Cenpe, Cenpf, Cenpk, Chil3,
Cirbp, Cks1b, Cks2, Clec4d, Clec4e, Clic1, Clic4, Clspn, Cmas, Cops5, Cox7a2, Cox7b, Crip1, Csf3r, Ctla2a, Ctla4, Ctse, Cxcl2, Cxcr2, Dbi, Ddit4, Ddx60, E2f8, Eef1b2, Eif4a1,
Entpd1, Epb41, Erh, Etf1, Etfb, Fcer1g, Fcgr4, Fcna, Fkbp5, Fpr2, Ftl1, Fus, Gadd45a, Gapdh, Gbp11, Gbp2, Gbp4, Gbp7, Gda, Gdap10, Glrx, Gm10481, Gm12070, Zfp1003, Gm14430,
Gvin2, Gm4832, Gm5177, Cstdc4, Gm5766, Rpl32l, Gm6682, Gm6981, Gvin-ps3, Gnl3, Lilrb4b, Gpr171, Gpr65, Grina, Gstp1, Gvin1, Gypa, Gzma, Gzmb, H1f5, H2-T22, H2ac15, H2ac21, H2ac25, H2ac7,
H2az1, H2bc13, H2bc14, H2bc7, H2bc9, H3c10, H3c11, H3c2, H3c3, H3c6, H4c1, H4c14, H4c2, H4c3, H4c4, H4c9, H2ac10, H2ac23, HIST1H2AP, H2bc23, H2ac18, H2ac19, H3c13, H3c14, Hmgb2,
Hmgn2, Hmox1, Hp, Hprt1, Icos, Id2, Ifi205, Ifi27l2a, Ifi30, Ifi47, Ifih1, Ifit2, Ifit3, Ifitm1, Ifitm2, Ifitm3, Iigp1b, Il1b, Il1r2, Il2rb, Impact, Irf7, Irgm1, Irgm2, Isg15,
Isg20, Jchain, Kif11, Kif15, Kif23, Kif2a, Klra2, Knl1, Kpna2, Lcn2, Ldha, Lgals1, Lgmn, Lilrb4a, Lman1, Lmnb1, Lrg1, Lsm6, Ltf, Ly6c1, Ly6a, Mad2l1, Map3k20, Mif, Mir682,
Mir692-1, Mki67, Mkrn1, Mmp8, Ifi211, Mpeg1, Mpo, Mrc1, Myc, Myd88, Nampt, Ncapg, Ncoa4, Nfil3, Ngp, Nkg7, Nme1, Nme2, Nt5c3, Nucks1, Nuf2, Oasl2, Orc6, Ostc, Pa2g4,
Pcna, Pf4, Pfdn5, Pfkp, Pgk1, Picalm, Plaat3, Plaur, Plk1, Pnp2, Ppa1, Ppbp, Prdx1, Prdx2, Prxl2a, Psma1, Psma2, Psma5, Psma6, Psmb6, Psmb7, Psmb9, Psmd14, Ptpn22, Pycard,
Ifi213, Rab27a, Rab8b, Rbm3, Retnlg, Rpa3, Rpl10a, Rpl13, Rpl14-ps1, Rpl17, Rpl22l1, Rpl24, Rpl37, Rpl39, Rpl41, Rpl6, Rpl7a, Rps10, Rps18, Rps29, Rps5, Rrm1, Rrm2, Rsad2, Rtp4,
S100a4, S100a6, S100a8, S100a9, Sar1b, Sec61g, Serpinb6b, Sesn1, Sgo1, Shcbp1, Slc25a37, Slc25a4, Slc25a5, Slc40a1, Slc43a3, Slc4a1, Slfn1, Slfn4, Slpi, Snca, Snora75, Snord87, Snrpd1, Sp140, Specc1,
Speer3, Spta1, Srgn, Srp54c, St3gal5, Stat1, Stk39, Stmn1, Sypl1, Tacc3, Tent5c, Tgtp1, Tigit, Timm17a, Timm23, Tipin, Tmed2, Top2a, Tpx2, Trim25, Trip13, Tstd2, Tuba1b, Tuba1c, Tubb2a,
Tubb4b, Txn1, Txndc17, Ube2c, Uchl5, Vcam1, Vdac2, Vopp1, Wfdc17, Xpo7, Ybx3, Ypel4, Zbp1, Zfp36l2

Down-regulated or lower (261):
Paip2, Chd3, Xkrx, Snord104, B3gnt2, Angptl1, Ost4, Slc15a4, Snapc3, Anp32a, Cmah, Tcf20, Tmod3, Ifi209, Pik3c2b, Cd79b, Cert1, Stx4a, Sfpq, Arhgap4, Rbm5, Fubp1, Chtf8, Prrc2c, Ly6e,
Gimap6, AY036118, Luc7l3, Ikzf3, D130062J21Rik, Hspd1, Kmt2a, Krtap5-3, Prkcd, Cblb, Evl, Washc4, Fcmr, Ythdc1, Btg2, Klhl24, Klf6, Gga2, Anapc13, Siglecg, Dmxl1, Pde7a, Pnn, H3f3a, Dusp6,
Ppp1r12a, Adgre5, 9930111J21Rik2, Jun, Septin11, Trp53, Lat2, Mir207, Gm5431, G530012D18Rik, Fcrla, Strbp, Taf15, Fam111a, Clk1, Kmo, Iglc3, Snrpd3, Ddx6, Cd180, Ash1l, Lbh, H2-Ob, LOC433053, Papola,
Rasgrp1, Cd24a, Sf3b1, Zfc3h1, Chd4, Rn4.5s, Tec, Lef1, Dock8, Tug1, Ywhah, Sub1, Sp100, Ywhaz, Rtn4ip1, Gatad2b, Zc3h11a, St13, Bcl6, Ccm2, Ddx17, Ms4a1, Art2b, Ly9, Rbm39,
Map3k1, Clk4, Shisa5, Ly6d, Vezf1, Tut4, Hsp90ab1, Clec2i, Hsph1, Add3, AI503316, Zfp87, Itsn2, Msn, Ltb, Malat1, Serp1, Nlk, Xist, Nxf1, Canx, Klf2, Samd9l, Iqgap1, Baz1b,
Arhgef3, Cd22, Polg2, Hspa8, Dnajc7, Cyb561a3, Ube2d2a, Cbfb, Creb1, Smim14, Mdm4, Swap70, Mcl1, Ptpn6, Serf2, Fcer2a, Macf1, Arpc2, Rab24, Chst3, Cd37, Igkv6-23, Rbm12b2, Supt20, Ikzf1,
Ccr7, Syvn1, Dctn5, Cnot1, H3f5, Clec2d, H1f2, Tra2a, Ifi203, Kmt2c, B3gnt5, Cul3, Rgs2, Gm15455, Sbno1, Lsp1, Mir328, Tgfbr1, Cd55, Smap2, Prpf4b, Rnase6, Ptp4a3, Zfp207, Spib,
Arhgdib, Rsrc2, Cd72, Snx2, Stap1, Rn18s, Hhex, Ogt, Tnfrsf13c, Smg1, Ep300, Safb, Cx3cr1, Slc9a7, BC005624, Rhoa, Cd53, Pnisr, Hnrnpu, Stip1, Erdr1x, Cd19, Dnaja1, Med13, BC031181,
Brwd1, S1pr1, Ccdc50, Ube2i, Dynll1, Fchsd2, Snord3b4, Mettl3, Atf7ip, Kmt2d, Myadm, Mtpn, Scarna17, Hypk, Ccnd2, Ncoa3, A630001G21Rik, Fam3c, Atp1b1, Foxp1, Hnrnph3, Ptprc, Epc1, Atp6v0b, Sh3bp5,
Cbl, Nedd4, Tpt1, Supt4b, Pisd-ps3, Chordc1, Spop, Gabarap, Rn28s1, Bcl11a, Mtss1, Ceacam1, Il2rg, Papolg, Cd2, Arf3, Gdi1, Hdac9, Rpl26, Hsp90b1, Gm10825, Cox7a2l, Eif4a2, Pfdn2, Ddx5,
Rsl1, Ralgps2, Hnrnph1, Hnrnpf, Zfp831, Stk38, Dgka, Cnot6l, Samtor, Prpf38b, Csnk1g3
